A549 SRT2104 1ΜM 72H
Homo sapiens, Enrichr library Sciplex Drug Perturbation Signatures 2025

Set type: genes differentially expressed after treatment with a drug or compound
Resource: https://jaspar.elixir.no/

Up-regulated or higher (499):
TIPARP MAML3 PRKCE MTUS1 ZCCHC7 ELL2 ABCC3 GCNT3 FHIT CSNK2A2 SLC17A5 PPP3CB GGA2 UGGT2 HERC1 NRG1 NAMPT ADAM9 AEBP2 CAPN2 TBC1D5 SLC38A2 GNE RALGAPA1 MACROD2
SETBP1 SPIDR GOSR1 PTPRK ZNF609 PLD3 LOXL2 EPS15 CLIP4 PHF20 OTUD7B CFDP1 FMNL2 TBC1D32 SNX27 COL4A4 CHD6 LUC7L PLCB1 CLPTM1 CHGB BCL6 KMT5B PDE8A NDUFS6
HMOX1 ATP6V0A1 SEL1L3 DRAM1 ZXDC DENND4A NSD1 USP3 ANKRD11 RORA FUT8 WDFY2 N4BP2L2 TNRC18 RAB5A ATP8B2 VSIG10 SNX25 TRAK1 UBE3C NR6A1 AKR1C1 CAMTA2 TRPC1 PHC3
MFHAS1 TMBIM6 MYO18A NFE2L2 RAPH1 TSPAN15 PCNX2 NR1D2 POC1B ARMC9 URI1 MAP4 SLC4A7 ETV4 RPH3AL NUMB EHD2 DLG1 DENR USP36 NRIP1 OSTM1 WBP1L TFPI ASPH
VPS13A APP ATP1B1 TNS3 GOLGB1 FOXN3 ENSA PLCXD3 PGRMC2 AK1 MBNL2 PACS1 RHPN2 RAPGEF1 PDZD8 JUP ABCC1 KDM4C R3HDM2 SH3KBP1 ALCAM ERP44 MEF2A CLIP2 CNTNAP3
WWTR1 HEATR5A NEK9 SESTD1 DNM3 LSM14A GARRE1 NPLOC4 ATXN10 MBD5 BICDL1 SPTAN1 CDR2 SYBU ADGRE5 DST IDH1 PCDHB16 TACC2 PLEKHH2 CTSS RESF1 UGDH FAT1 TET3
RABGAP1 ABCC2 USP34 ZNF346 ANKS1B LMBR1 GPR75-ASB3 SFXN5 JMJD1C ARHGAP35 ITGB5 AARS1 NTN4 LRRC28 PLA2R1 REEP3 ELP3 PRKD2 BMPR1B STK39 ITGA2 MYOF SLC3A2 MAGT1 SCAF11
DCUN1D4 CASK TAPBP LPP SMOC1 ESYT2 ARHGAP12 SMOX COL4A5 NPEPPS SAMD4A CDK19 SIPA1L1 KIAA0319L DNPEP PKD1L2 FYCO1 STK38 TAF15 CUEDC1 LRRK1 HIP1 CPEB2 NEK10 KLHL24
CCDC92 LIPH TMEM65 PHF21A MNT SGMS1 PHF20L1 CNKSR3 KANK1 HOMER2 USP33 ELF2 OSGIN2 RNPS1 GPATCH2L DHX32 ALMS1 LAMB3 MARK2 METTL16 NUFIP2 GAB2 KLF7 PTGR1 SEPTIN10
CAPN8 TMEM131 CNTNAP3B PLA2G4A UACA CERS4 SERPINE1 MKLN1 H2AC6 ITGA10 AUH LRP11 LHFPL2 SLC6A6 PTP4A1 LITAF USP9X CHORDC1 RPAP2 ZKSCAN1 ELOF1 DICER1 FTO MGLL TUFM
LRBA SETD2 GPCPD1 NUDCD3 DOCK4 MIB1 TAOK3 TPM4 TBC1D4 SYMPK TP53 NCKAP1 HIF1A EP400 RILPL1 SIRT2 ACACA FOXK2 ARID2 FAM168A NSRP1 ARHGAP26 GGNBP2 PRPF8 NRAS
CRLS1 RGS17 SLC27A2 ABHD12 BAZ2B CADM2 AQR NPAS2 KTN1 EIF4G3 ADAM17 FOXO1 PLPP1 AKR1B1 NUP88 IL1R1 TCP11L2 USP53 TBC1D8 SLC30A5 CLU PFKFB3 GLS2 EFNA5 PELI2
FNBP1 EGFR SLC25A21 NBAS TPD52L1 CNNM1 ZBTB1 UBP1 LTBR ADRA1B SCD ARFGEF1 SRP54 PRPF6 RAB3GAP1 PTPRJ MECP2 MED13 CAMKMT PLS3 SQSTM1 PLOD2 HSD17B14 LDLR CALD1
KIAA1549 FGFR1 TNRC6B FBXO11 SPIRE1 AVEN LRPPRC HM13 BAIAP2L1 OPHN1 COL4A3 ZMYM2 WWOX RARB FAM193A ABTB2 PTBP3 HLCS ITM2C GOLM1 GRAMD1B ST6GAL1 GPRIN3 KRCC1 PHF3
KCNT2 BCL2L1 LRMDA SREBF1 NFYC CPEB4 AVL9 S100PBP ANK3 NUAK1 SRSF4 DNAAF9 PCSK5 CCDC91 TRIO NR3C1 DYNC1LI2 LURAP1L DNMT3A NIPBL PUM2 ANKMY1 SREBF2 PROC ARHGAP42
NUP160 PTGES2 SLC7A5 PSME4 UBASH3B TGOLN2 ACYP2 NBR1 IRAK2 NEDD4 PAQR5 ANKRD17 PRR14L RNF168 OSBPL1A SMG1 EPB41 AKT3 THSD7A RNF145 FOXK1 DLGAP4 SCAMP5 CYP2S1 DAPK1
SLC7A1 ZFP36L1 TRIB3 UTRN NR5A2 RTN4 TLN1 RSPRY1 ERRFI1 ROCK2 ECE1 CMTM4 MYADM ARHGAP5 NFIB ATXN2 MTHFD1L TNPO3 SNX6 KPNA6 MAFG ADCY9 PATJ ESF1 LARP1
XIAP TACC1 OSBPL3 CACNA1D PRAG1 MALT1 CYP4F3 OPN3 EPHX1 ANO6 PRG2 CNTN1 NDRG1 ANKRD23 ANKMY2 ABCG2 MRTFA GPX2 NR4A2 RNF213 EXOC6B LCOR YAP1 CDC42BPA LRRC23
NINL DTNB NT5C2 MAST2 GPD2 CYSTM1 SLC5A3 NAPEPLD ASH1L RTN3 ALG13 USP32 CST1 MLF1 ETFA BCAS3 FGL1 YLPM1 AOPEP EXOC5 FAM107B CP LDLRAD4 GCNT2 SEMA3C
ALPK2 LMNA CKAP4 STK10 CLINT1 DPYSL2 FGF13 FGD6 GSK3B LINGO2 AHI1 RAD51B ETNK1 SMIM14 YWHAZ RICTOR PCED1B SLA2 S100A4 PNPLA8 DOCK5 PITPNA DMXL2 LIMA1

Down-regulated or lower (499):
ARHGAP21, CTTNBP2NL, EIF5B, MKI67, G3BP2, GPR39, RPL19, CCT3, PHB1, ACAP2, ENO1, B4GALT5, PDLIM5, DDX52, ASPM, KRT7, WWC1, PLD5, GDI2, ALDH1A1, RPL3, MTDH, CA12, RPL28, TMOD3,
AZIN1, UBE2K, SYNE2, FLNA, HDLBP, INPP4B, TSEN2, NUP188, KRT18, DBF4, EIF3K, CSE1L, EML4, USP14, SYNRG, FAF1, GAPDH, PUM1, DENND5B, POM121, PDK4, AKR1C3, ROBO1, RRM2, POTEF,
EEF2, BAZ1B, TMEM167A, GNB1, THSD4, FADS2, UBTF, ATAD2, ITGB1, PCDH9, PTMA, SND1, CSGALNACT1, H1-10, RPLP0, PRKCSH, HPCAL1, PARD3, MCM5, CDK6, HSP90B1, NDRG3, MAP1B, RPL35, COX4I1,
ANXA2, VPS13D, UTP20, SUCLG2, RPL37A, KCNQ5, MYLK, MCU, RAB10, SHANK2, ABCC5, ZSWIM6, CCDC138, SKA2, TK1, TPR, LDHA, MAP2K4, SLC39A11, PDIA3, VCL, NSMCE2, STRN3, WDPCP, CENPP,
EEIG2, HSP90AB1, GCC2, NCOA3, ARF4, TAF1D, ADNP, RPLP1, ELP6, ALDH3B1, FTL, RPLP2, MGST3, MACF1, CHD4, SIN3A, CEMIP, CYB5B, ZEB1, AP3B1, EIF4G1, TVP23B, R3HDM1, RRBP1, ATRX,
ATAD5, TMCC1, TOMM70, PLCH1, ERC2, ASXL2, NHSL3, MAP4K4, IMMP2L, PDIA6, EIF3A, AKAP13, ZNF710, LMAN2L, NUCKS1, CTSD, GMDS, FCGBP, TM4SF4, FANCI, MITF, YWHAB, NCOA2, RBFOX3, VPS72,
BBX, TRIM28, PRKDC, APBB2, COX8A, ARB2A, H3-3B, CORO1B, NCAPD2, INTS7, CFH, HJURP, BAZ2A, RPS11, JAG1, MUC5AC, ZNFX1, MTA3, CHD3, RPL8, MCM7, RPL27, NUP54, TCOF1, CEP192,
ARID4B, MPRIP, SMC4, DSTN, NASP, STX3, MRPS27, RPS29, LRP6, RTN4RL2, ATP2B1, RPL15, SNRPB, GFPT1, LCLAT1, FKBP5, CPLX2, BICC1, USP37, AFAP1, CSDE1, SLC6A4, QARS1, GOLGA4, ATP5F1C,
PDE4D, CERS6, CLSPN, VDAC1, FOXRED2, MDM2, POLR2L, RPL38, SLTM, SET, RPS4X, NRP1, SERINC5, HSPD1, ZFHX3, UBL4A, PIBF1, RNASE12, AKR1B10, VIM, CACNA2D1, NAF1, SEC24C, ZNF148, PPP1R12B,
RRP1B, MEGF9, SMYD3, KRT81, NUMA1, ARL15, KAT6B, SUGP2, RBBP8, RPS5, RPS2, FBXO17, RABGAP1L, NUP107, PRDX1, STAG2, MON2, ELMO1, DDX6, DGKD, SPG11, RHOBTB1, CDK12, SMAD3, TSC22D1,
TFCP2, NAP1L1, EXT1, MYEOV, DSG2, CEP128, RPL14, MYO10, LDHB, CCND1, RPS19, CLASP1, TMPO, SMURF2, KRT8, ASAP1, CENPF, ZNF618, CEACAM6, PDE3A, ADCY8, PHACTR4, GPHN, BRIP1, RPS9,
SPRED2, GLDC, GINS4, TFAP2A, SYAP1, METTL15, IPO9, DHX57, TPD52, AKIRIN1, MYO1E, PTMS, FBL, KYNU, EIF5AL1, MED13L, GTPBP4, COPA, GALNT10, RPL4, ZNRF3, MIGA1, WNT7B, EXO1, CERT1,
POLK, DDX5, ITGA3, SCO1, CIP2A, NFAT5, MASTL, ACTG1, MLPH, PDE7B, RPS27A, NTRK3, YWHAQ, KIF18B, TEAD1, PABPC1, CAMK1D, FN1, FTH1, MLLT10, XRCC5, RCOR1, PDE1C, HACD3, TRIM24,
COX5A, RPS12, PIR, ATG7, MPG, ETFB, CORO2A, PRKAA1, RNF43, SIK3, PHACTR2, SLC7A11, KIDINS220, PPIB, EBF1, MGST1, FAM117B, CMIP, RFX7, NFATC3, AGAP1, KHDRBS1, RPL18, TTC28, DPY19L1,
ATP1A4, RSRP1, ATXN7L1, CCND3, TBC1D22A, TKT, P4HB, PLP2, AKAP12, AKR1C2, GULP1, ATP5F1B, CDC42BPB, DSPP, NPM1, AGR2, MAP4K3, TRIM27, MUC5B, MAPKAP1, PBX1, TPI1, VPS51, URB1, REXO2,
SCN9A, SLC7A7, DNAJC7, CLIP1, COBL, BRI3BP, RPS6, ST6GAL2, IGF1R, YY1, SRGAP1, BRCA2, LONP2, RAB1A, RPL27A, UBAP2, RPS21, ASCC3, ENAH, RPS8, LGR4, FLNB, RERE, COL5A2, PUM3,
SLX4IP, PRIM2, HDAC8, GPATCH2, ZNF766, SCAF4, PHGDH, TUBA1B, OSBP, NUP205, KPNB1, PELP1, PRKRIP1, DCBLD2, PIGL, TP63, SLC12A2, GPATCH4, PIKFYVE, HSP90AA1, G3BP1, KDM3B, DGKH, AKAP8, IGBP1,
LARGE1, RTTN, CUX1, SF3B2, RPL29, MAP7, SMIM44, NRCAM, NAP1L4, KLHL23, ZMIZ1, GLG1, NCAPG2, RPSA, RBM39, LASP1, PDE4B, RPL13A, RPS3, IWS1, EHBP1, SCAPER, MYO5C, BSG, PTGES3,
RAP1A, ACTN4, LOC112694756, SIL1, GLIS3, TXNRD1, CLN6, TPT1, CD55, CCDC88A, PLEC, NUCB1, PFN1, C2CD3, LYPLA1, IGSF11, DKK1, ZC3H3, YWHAE, INTS9, MRPL13, RPL32, PDE10A, NBEAL1, RAB14,
MAP3K20, PRKCA, EDN1, FARS2, BMPR2, GNPDA1, COPZ1, GABRB3, ESCO1, IMMT, GSTP1, TCF12, MMAB, BRCA1, GTF2I, KANSL1, TOP2A, PKM, MCM4, RBM47, MLLT3, SCARB1, ALDH3A1, THADA
